# BRD-K93123848_RAF 265_A375_24_h_1.11_um

Organism: Homo sapiens
Source: Harmonizome dataset LINCS L1000 CMAP Signatures of Differentially Expressed Genes for Small Molecules
Set type: small molecule perturbation
Association: gene-small molecule associations by differential expression of gene following small molecule perturbation
Measurement: gene expression by L1000 assay

Increased expression (57):
- 1060P11.3
- ATF3 (activating transcription factor 3)
- ATP10B (ATPase phospholipid transporting 10B (putative))
- BST2 (bone marrow stromal cell antigen 2)
- BTG2 (BTG anti-proliferation factor 2)
- CBS (cystathionine beta-synthase)
- CCPG1 (cell cycle progression 1)
- CEBPG (CCAAT enhancer binding protein gamma)
- CHAC1 (ChaC glutathione specific gamma-glutamylcyclotransferase 1)
- COBL (cordon-bleu WH2 repeat protein)
- COL9A2 (collagen type IX alpha 2 chain)
- CSRP1 (cysteine and glycine rich protein 1)
- DCN (decorin)
- DDIT4 (DNA damage inducible transcript 4)
- ENPP4 (ectonucleotide pyrophosphatase/phosphodiesterase 4)
- FMOD (fibromodulin)
- GATA3 (GATA binding protein 3)
- GRIA2 (glutamate ionotropic receptor AMPA type subunit 2)
- H1-10 (H1.10 linker histone)
- HERPUD1 (homocysteine inducible ER protein with ubiquitin like domain 1)
- LRIG1 (leucine rich repeats and immunoglobulin like domains 1)
- LY96 (lymphocyte antigen 96)
- MINDY1 (MINDY lysine 48 deubiquitinase 1)
- MSRB2 (methionine sulfoxide reductase B2)
- MTHFD2 (methylenetetrahydrofolate dehydrogenase (NADP+ dependent) 2, methenyltetrahydrofolate cyclohydrolase)
- MVP (major vault protein)
- MXRA5 (matrix remodeling associated 5)
- NCAM1 (neural cell adhesion molecule 1)
- NIBAN1 (niban apoptosis regulator 1)
- NUPR1 (nuclear protein 1, transcriptional regulator)
- OLFM4 (olfactomedin 4)
- OPHN1 (oligophrenin 1)
- P4HTM (prolyl 4-hydroxylase, transmembrane)
- PDCD4 (programmed cell death 4)
- PHGDH (phosphoglycerate dehydrogenase)
- PIR (pirin)
- PLEKHB1 (pleckstrin homology domain containing B1)
- PRAF2 (PRA1 domain family member 2)
- PSAT1 (phosphoserine aminotransferase 1)
- PTN (pleiotrophin)
- PYCR1 (pyrroline-5-carboxylate reductase 1)
- RARRES1 (retinoic acid receptor responder 1)
- RETREG1 (reticulophagy regulator 1)
- RHOBTB3 (Rho related BTB domain containing 3)
- ROBO1 (roundabout guidance receptor 1)
- RPS6KA2 (ribosomal protein S6 kinase A2)
- SARS1 (seryl-tRNA synthetase 1)
- SEMA5A (semaphorin 5A)
- SHTN1 (shootin 1)
- SLC67A1 (solute carrier family 67 member 1)
- SLC7A11 (solute carrier family 7 member 11)
- SSPN (sarcospan)
- SYT11 (synaptotagmin 11)
- TMT1A (thiol methyltransferase 1A)
- VAT1 (vesicle amine transport 1)
- WFDC2 (WAP four-disulfide core domain 2)
- XPOT (exportin for tRNA)

Decreased expression (65):
- BPHL (biphenyl hydrolase like)
- CSRP2 (cysteine and glycine rich protein 2)
- AMIGO2 (adhesion molecule with Ig like domain 2)
- EPHA2 (EPH receptor A2)
- SPRR3 (small proline rich protein 3)
- RBM47 (RNA binding motif protein 47)
- LAMB1 (laminin subunit beta 1)
- SHB (SH2 domain containing adaptor protein B)
- STX1A (syntaxin 1A)
- IL13RA2 (interleukin 13 receptor subunit alpha 2)
- COL4A1 (collagen type IV alpha 1 chain)
- BNIP3 (BCL2 interacting protein 3)
- SLC20A1 (solute carrier family 20 member 1)
- DNMT3A (DNA methyltransferase 3 alpha)
- CYTL1 (cytokine like 1)
- EZR (ezrin)
- IGFBP4 (insulin like growth factor binding protein 4)
- PHLDA1 (pleckstrin homology like domain family A member 1)
- SLC5A3 (solute carrier family 5 member 3)
- VSNL1 (visinin like 1)
- GALNT14 (polypeptide N-acetylgalactosaminyltransferase 14)
- SDC2 (syndecan 2)
- HES1 (hes family bHLH transcription factor 1)
- GUCY1A1 (guanylate cyclase 1 soluble subunit alpha 1)
- FBN2 (fibrillin 2)
- FOSL1 (FOS like 1, AP-1 transcription factor subunit)
- TSPAN5 (tetraspanin 5)
- GEM (GTP binding protein overexpressed in skeletal muscle)
- TACC1 (transforming acidic coiled-coil containing protein 1)
- CCND1 (cyclin D1)
- PNP (purine nucleoside phosphorylase)
- EPHA3 (EPH receptor A3)
- SLC16A3 (solute carrier family 16 member 3)
- COL4A2 (collagen type IV alpha 2 chain)
- PAICS (phosphoribosylaminoimidazole carboxylase and phosphoribosylaminoimidazolesuccinocarboxamide synthase)
- CEMIP2 (cell migration inducing hyaluronidase 2)
- TMEM97 (transmembrane protein 97)
- ACTN1 (actinin alpha 1)
- S100A2 (S100 calcium binding protein A2)
- MYO1B (myosin IB)
- GRWD1 (glutamate rich WD repeat containing 1)
- HSPA8 (heat shock protein family A (Hsp70) member 8)
- EFHD1 (EF-hand domain family member D1)
- NFIB (nuclear factor I B)
- ELK3 (ETS transcription factor ELK3)
- RRM2 (ribonucleotide reductase regulatory subunit M2)
- KIT (KIT proto-oncogene, receptor tyrosine kinase)
- BAZ1A (bromodomain adjacent to zinc finger domain 1A)
- TMEM70 (transmembrane protein 70)
- EIF4G1 (eukaryotic translation initiation factor 4 gamma 1)
- NETO2 (neuropilin and tolloid like 2)
- HSPH1 (heat shock protein family H (Hsp110) member 1)
- BAG3 (BAG cochaperone 3)
- S100A9 (S100 calcium binding protein A9)
- GLS (glutaminase)
- FSCN1 (fascin actin-bundling protein 1)
- CD24 (CD24 molecule)
- FERMT1 (FERM domain containing kindlin 1)
- COL6A1 (collagen type VI alpha 1 chain)
- AQP3 (aquaporin 3 (Gill blood group))
- SDC1 (syndecan 1)
- CYP24A1 (cytochrome P450 family 24 subfamily A member 1)
- SACS (sacsin molecular chaperone)
- CLU (clusterin)
- HSPA1A (heat shock protein family A (Hsp70) member 1A)
